# CD19

Organism: Homo sapiens
Source: Harmonizome dataset LINCS L1000 CMAP CRISPR Knockout Consensus Signatures
Set type: gene perturbation
Association: gene-gene associations by differential expression of gene A following perturbation of gene B
Measurement: gene expression by L1000 assay

CD19 molecule. Lymphocytes proliferate and differentiate in response to various concentrations of different antigens. The ability of the B cell to respond in a specific, yet sensitive manner to the various antigens is achieved with the use of low-affinity antigen receptors. This gene encodes a cell surface molecule which assembles with the antigen receptor of B lymphocytes in order to decrease the threshold for antigen receptor-dependent stimulation. [provided by RefSeq, Jul 2008] (NCBI Entrez Gene Database, 930)

Increased expression (250):
RNF167 MMP12 RAD23B PLK1 KRT15 PRMT1 IDH2 IL2RG SRC CHI3L1 TNC PRG2 PDE8B DIPK1A ACAT2 PRKCA TAF15 DPYD SLC5A6 TGM2 TMEM38B ATP1A1 LTF SRGN LMNB1
BAMBI CST7 PITX3 SPRED2 PACSIN2 AUTS2 G6PD GABRP PADI2 SLAMF7 KCNN4 OLFM4 LCN2 CCDC47 SDC1 H1-10 PKM KRT5 CXCL9 TSPO CLC ALCAM CX3CL1 TRIB2 PSTPIP2
EFNB2 KRT14 PBX1 DENND2B TRAPPC3 GANAB TARP ID4 S100A8 PENK SORBS2 FKBP10 BAX CSF2RB PTGES HTRA1 BIRC5 SCD LGALS13 HLA-DQA1 CORO1A MMP7 APOBEC3B ANXA6 FUS
ENO2 KRT13 IGLL1 PPP3CB PRPF19 AKT3 ITGA8 ZNF580 DPEP1 RCAN1 CD177 MED22 PRTN3 CD38 CD74 FGFR3 CRYBG1 TMEM158 KCNMB1 FZD1 SV2A TRMT5 JCHAIN DNASE1L3 LIG1
EFNB3 IDO1 HIRA NELFB ACTN1 KIF20A CLASRP TRIM29 PSMD3 PRPF8 KANK1 NUCKS1 GALNT1 DLST PLPP3 TBC1D4 YKT6 CYFIP1 BPI ELF5 ZNF274 SUN2 BCL11A ACP3 DCXR
CA12 LTA4H KIF4A COPS7A IMPDH2 ACP5 MRTFB P3H2 CEACAM8 COG7 KLF9 CCNF CALR MS4A3 NOTCH1 WNT5A DGKZ NDRG2 DEFA4 MFGE8 BCKDHA IKBKE UBE2S RNASE3 MEIS2
SREBF2 HNRNPUL1 NEK2 GBP1 CDK14 HOXC10 SLC39A1 NAV2 DUOX2 NCKAP1L SEMA4C PDE4B ALDH4A1 NUCB1 TECR PTPA DNAJC7 BAZ1B PER3 PTGS2 KHSRP RAB27A KRT16 AZU1 ADNP2
TARBP1 PSIP1 KIFC1 EFEMP1 MMP9 DLEU1 CCNA2 TAL1 SFN CTDNEP1 RRM1 SMC1A H1-0 TMED9 FBL ADORA2B AP2M1 PFN1 HMGN2 PTP4A2 HMGA1 ARHGEF9 ZMYM3 TRIM28 ENO1
MCTP1 CDC42EP3 FLOT2 FXYD5 GATAD2A GTF2IRD1 ECHDC2 LEPR PTPRK TNFRSF17 ARFGAP3 CSGALNACT1 KIF11 RAB14 SLC14A1 PRRC2B EMD MACROH2A2 APOC2 NELL2 S100A9 SMC2 SOX11 ERBB2 NPM3
KIF15 PRKACA HMGN4 HAUS4 ATN1 GPI CCL5 KRT17 APOC1 LMNB2 PLBD1 CD59 PAN2 ADCY3 GSAP NR1D2 FASN HMGB2 DHRS11 E2F2 ATP13A3 ADD3 BTG3 QTRT1 SF3B3

Decreased expression (248):
IFI27, IFI6, ISG15, HSPB8, HSPA6, HSPA1A, HMGCS1, MX1, MAP7, IFIT1, F13A1, IRF7, CD55, CD99, GULP1, ASPN, IFI44L, LOXL1, CLU, KLF6, TENT5A, GUSBP3, FILIP1L, F2RL1, CX3CR1,
ARHGAP29, SCGB1D2, SERPINA5, NOTCH2NLA, ESR1, DCN, TRIM22, STK39, SCGB2A1, MAFB, THBS2, CALCA, MFAP4, COL15A1, IGF2BP3, SLC30A1, TFF3, H2AC6, CPE, OAS1, EEF1A2, CDKN1A, RGS5, EPB41L3, ANXA5,
CTTN, SEMA6A, S100A11, RET, COL10A1, ECM1, PDGFRL, HERPUD1, HOPX, H2BC12, RABGGTB, NFATC3, PLAAT3, ABHD3, SPARCL1, CASP2, PCSK6, LAMP5, COL5A2, CXCL8, MGP, CXCL14, CADM1, TIMP1, DCLK1,
GAS7, LRRFIP1, RNASET2, MAP1LC3B, OAS3, H2BC5, RSAD2, APLP2, IGF1R, NUTF2, IRF9, GLRX, EGFL6, ADO, IFIT3, EGR1, MAN2A1, SERPINF1, RAP1GAP2, LYZ, CTSA, DNAJC12, EGR2, FMOD, CILP,
GAB2, G0S2, STX7, IFI44, HSPE1, TBC1D9, ATP6V1D, DDIT3, ABCA8, TGFBI, RAMP1, CFH, SFRP4, RIGI, SKAP2, TTC39A, SP110, PROM1, ZMAT3, MXRA5, MTUS1, LMCD1, MRPS30, NUDT9, MIR22HG,
ANKRD11, ITIH5, JPT1, FGF13, SNAI2, CD163, CLEC2B, SLC38A2, TGFBR3, DDX21, EIF5, ZNF165, CTSC, SC5D, MS4A6A, GREB1, FGFR1, ANK2, HSP90AA1, ASS1, ENPP1, JMJD1C, CPB1, ZNF652, HOXB6,
TNFRSF10B, MEN1, CFD, GRB14, HTR2B, SCUBE2, SHC1, SPP1, DKK1, PKP2, ANOS1, PRSS3, MGLL, HMOX1, SCAF11, SPON2, RBMS1, HOXC6, MFAP5, SLC20A1, HSPA2, TWIST1, TYROBP, OAS2, TAGLN,
PDZK1, INHBA, AMDHD2, H2BC9, LUM, SERINC5, CCL2, NRBF2, PTS, IL1R1, TFPI2, TFF1, FUT8, CYP4B1, MOB4, CD93, OSR2, GCH1, EIF2S3, SELENOP, NPIPB3, BCHE, DKK2, FBXO2, SERINC1,
MX2, RGS16, MXD4, CCN2, ADIRF, SAMD4A, H1-2, MAF, S100A10, SPON1, GOLM1, EGLN3, SDCBP, CLEC7A, RNASE1, ID2, BTG2, RUFY2, TSPAN13, PFKFB3, PLXNC1, UBE2B, ARHGEF40, LAMA2, PHLDA2,
RASSF2, TUFT1, NBPF10, OASL, STX3, RNF125, LYRM2, SEZ6L2, ELOC, SLC39A6, TSPAN1, WASHC4, WSB1, FHL2, EPCAM, COL6A2, SSR3, CD14, APOD, REEP5, MMP2, PPP3CA, TMPRSS4

Link: https://ncbi.nlm.nih.gov/gene/930
